# BD-69-XG81_10uM

Organism: Homo sapiens
Source: Harmonizome dataset NIBR DRUG-seq U2OS MoA Box Gene Expression Profiles
Set type: drug perturbation
Association: gene-drug perturbation associations by differential expression of gene following drug perturbation
Measurement: gene expression by RNA-seq

Dose=10uM, Yuanhuacin, Protein kinase C alpha stimulator;DNA topoisomerase I inhibitor;PKC activator targeting PRKCA, TOP1 (Novartis, 6440205)

Increased expression (204):
MMP9 SIGLEC15 TIMP1 ATP6V0B KISS1 EIF4EBP1 PSMD2 TGM2 SQSTM1 HRNR CTSB IL32 SELENOM MMP1 ITPA RANGAP1 ID3 HDAC5 SPHK1 MT2A FKBP1A RHOC PLPP2 SYTL3 MFSD2B
TNIP1 AGTRAP TMEM208 AUP1 SAA2 DDX41 LINC02762 AP2S1 MVP SHMT2 SERPINA1 FXYD5 AMDHD2 EFHD2 PRR9 CTSS TOMM34 PFN1 CCDC85B RNASEK SH3BGRL3 IL34 PSMG3 RPL18A LAMC2
RPS5 SLC25A37 RPS15 TPGS1 GRINA CLEC11A CDC37 ZNRD2 ARPC1B PHC2 UPP1 RELB ARPC4-TTLL3 DRC4 NFKBIA CIB1 PI3 NHP2 SDC4 TSPAN4 VAPA PPIF SCG5 CCNI VPS25
MCRIP1 UBA52 TTLL12 NFKBIE HMGA1 ASL GPR176 RPL18 APOBEC3B ITGB5 PRAF2 ABHD14A-ACY1 LY6E SHC1 TMEM160 MVB12A ATP5F1D PYCR1 OPTN MRPL12 LSM7 EIF6 B3GAT3 CXCL8 ATP5MC1
NTMT1 SBSN PHB2 FOXD1 TPD52L2 ALPL TRAF1 NDUFV1 KCNMA1 IPO4 MAFF GAPDH C3 IFITM3 KIFC3 TMEM132A SUN3 ZNHIT1 PES1 SLC1A5 EIF5AL1 CD44 SOD2 REX1BD TTC9B
SSR3 MAP2K3 GPAA1 NOP56 GSTO1 LYPLA2 FAM50A RHOG SNRPB DRG2 EXOSC4 SPRR2D CD59 RPL35A SPNS1 NME1 IFRD2 MICOS13 FBXL15 GADD45GIP1 ENO1 RPL8 TAPBP CENPB ERI3
PLK3 FAU SRMS SYNGR2 GUK1 ATAD3A RRP7A VSTM1 SMYD3 POLD2 SLC3A2 RPL37A KCNN4 SPANXB1 IL4I1 MMP10 PTRH1 ESRRA RRP9 FAM174C VPS28 AP1S1 DNMBP PKMYT1 SEMA4A
TANK NAT9 RPL36A-HNRNPH2 METRN RPL36 LBHD1 MMP3 PPP1R7 ROBO4 SF3B5 PPP1R18 IDH3G DDX56 ETV4 YDJC C11orf68 FOSL1 CENPX NFKB2 LETM2 IMP4 LOC112694756 PLAU CORO7-PAM16 EDARADD
RGL2 PTGES3L-AARSD1 BAX PLAUR

Decreased expression (266):
KRT17, TMSB4X, S100A10, CRYAB, EDN2, CXCL14, COL1A1, KRT75, TPM1, MDK, LMCD1, PDLIM1, FSTL1, HAPLN1, SPARC, SSC4D, CLU, ACKR3, SLC12A7, PFDN1, GLS2, MARCKSL1, ADGRG1, TUBB2A, PCLO,
METRNL, TNNI3, AKIP1, SYNGR3, GLIPR2, SELENOW, HSPB1, LOXL1, TNNT1, GALNT17, SDC2, PDXK, GSTM4, KRT80, APLP1, CRABP2, TAGLN, SMIM29, DNAJB2, KIAA1671, FOXS1, GADD45B, SNAPC1, BMP4, MAB21L4,
TMEM37, DKK3, GSN, COL16A1, MAGED1, SOX4, IGSF8, PANK3, GP6, ALOX5, LAMA5, TUBB2B, WNT11, GNAS, ERG28, MMP24, SH3BP5, CNN1, IGFBP5, EFEMP1, MCAM, EDIL3, SLC9D1, CBX2, RAB11FIP1,
COX11, LRRC37B, PXMP2, RHOBTB3, C1orf198, PLCE1, HMGB2, PSMD9, TIMP3, CPA4, SGCB, GPRC5A, ADI1, RAB15, SYNPO, CDH24, BCAM, PRAME, TUFT1, IFFO2, LOXL4, ERBB2, DDAH2, ERH, FKBP1B,
GUSB, C5orf46, NDN, ANXA5, RAB20, MN1, NFIB, CITED2, DNAJC1, MBOAT2, PTMA, NPPB, RTN4R, TPT1, RTL8C, IRS1, SRI, THEM4, FOLR2, RAB32, KRT8, COL4A2, RNF187, FDFT1, SCX,
TARDBP, SLC44A2, NTAN1, FSCN1, TMEM97, FBXO22, MAP1B, SUMO2, NREP, MPC2, MRPL33, DYRK3, STARD4, NIPA1, RUNX1, WASF1, NEURL1B, TENM2, CSTB, JPT1, PALM3, WNT5A, CETN2, IDH1, ANXA2,
YBX2, CNN3, FAM171A2, MSMO1, NQO1, DCHS1, CXXC5, COX20, ARMC1, GRSF1, MAPK8IP1, CDV3, RHOA, CBX1, RAB7B, EEPD1, NRIP1, TMEM98, THOC7, CDKN1C, MRGBP, DYSF, TMPRSS3, CALM1, RHOB,
YWHAZ, FXYD6-FXYD2, C19orf33, RPL34, TFG, PDLIM2, RSBN1L, GPX7, PTPRF, C1QL1, SCD, GLI2, TEAD2, APOLD1, OSBPL10, CALB2, DUSP12, CASKIN1, SYT12, PJA1, FERMT2, COA3, CYTH3, TP53BP1, KDM1A,
HRCT1, EHD2, CDKN3, SELENOH, TUBA1A, PEBP1, KLK6, LRRN1, KCTD9, BTG2, S100PBP, KLHL12, KIF3C, PRIM1, TMPRSS4, PCLAF, ELAVL1, JUND, DCTN3, MRPS14, RAB11FIP4, DAAM2, P4HA2, ZXDB, EIF4EBP2,
ZNF395, CALD1, KRT14, HACD3, NANOS1, SMAD7, TP53I11, ZMYM3, HES6, WNT6, TRIM44, SETD5, GXYLT2, KRT10, CABLES2, PCOLCE, KANK1, RBP1, CDKN2C, STRA6, TMEM237, YOD1, FAM222B, ZDHHC4, NCS1,
RPL12, PKIB, KLHL29, GTSF1, TAF9, ARL3, COQ10A, TCP11L1, IFI30, OTULIN, TINAGL1, CDC42BPA, SNRPF, HOXC11, SMYD2, PHETA1

Link: https://pubchem.ncbi.nlm.nih.gov/compound/6440205
